CPC006 HT115 6H-akt inhibitor iv-10.0
Homo sapiens, Enrichr library LINCS L1000 Chem Pert

Set type: genes differentially expressed after treatment with a drug or compound
Resource: https://clue.io/

Up-regulated or higher (130):
HSF1, SORBS3, ARHGAP22, TAOK1, BCLAF1, HEMK1, HMGA2, SYK, NPHP4, DICER1, APBA1, CPD, DPYSL3, PAGR1, HDGFL3, ASPN, PRCP, IL13RA1, AQP1, PAX4, CCL25, ZKSCAN5, DGCR11, CCR9, EI24,
REEP5, SPEN, ATP6V0E1, CHD8, ETV2, NOSIP, FLJ42627, CACNG4, FBXL12, FPR2, DSN1, HACL2, OGFRL1, NRG1, YME1L1, KCNF1, SNCA, ALMS1, UBQLN2, RAD50, JPT2, AMDHD2, HESX1, SLC27A3, CDH3,
ARHGAP33, CA14, ALDH7A1, GABRB3, TM4SF1, UTP14A, BBC3, AASS, ADRA2B, ABCA5, APEH, CCKBR, GPR107, HLF, GLP2R, COPZ2, ADAMTS7, EIF1AX, SH3BP5, HOMER2, CYB561, MNAT1, ADCYAP1, CACNG5, TRIM13,
FAIM, C11orf71, TCF20, CENPS, BCL10, HNF4G, ATG9A, ARHGAP19, PTK2B, PTPRF, CEP57, CALU, NOTCH1, SMYD3, ATP11A, DNAAF2, ACTG1, ITGA8, BOP1, MELK, ASRGL1, TAF1A, ARHGAP35, KLF9, CCDC59,
ZNF629, MAP2K2, LAP3, CTF1, ADH5, FOXJ2, IGSF9B, CARMIL1, IPO9, BAP1, CYTH1, ASB4, ARHGEF3, PLCE1, CD44, CEP76, ARID1A, GPR22, HSP90B1, CCDC144A, ZWILCH, ADRA2A, ABCC6, EN1, GTF2E2,
CCND2, ARID5B, ACSBG1, CASP6, ZWINT

Down-regulated or lower (40):
DSP, SLC26A1, RREB1, KRT31, TOR1A, RASGRF1, OPRM1, COPB2, CCND3, TMT1A, NALF2, CLEC1B, ARHGAP26, CDK7, EVA1B, AK2, ACTL7A, LAMB4, HS6ST1, PLEKHM1, CES2, BDH1, APOC4, ASGR2, FXYD7,
MMP1, NGRN, ELK4, ALDH9A1, BABAM2, CHL1, ADK, BIRC5, ADD3, ADCK2, CCDC85C, ALDOA, CLEC2B, FEV, CLN5
